Gene list: CPC012 A549 24H-BRD-A43155244-10.0
Species: Homo sapiens
Database: Enrichr library LINCS L1000 Chem Pert
Set type: genes differentially expressed after treatment with a drug or compound
Resource: https://clue.io/

Up-regulated or higher (92):
AAGAB, ABRAXAS2, ADRA1A, ANKRD10, ANP32A, APOE, ARPC2, ATP6V0A2, AURKA, BAP1, BAZ2A, C11orf71, C2orf72, CA6, CACNA1B, CACTIN, CBLB, CBX3, CCL25, CCND1, CCND3, CDK10, CLN5, CMAS, COL4A3,
COQ8B, CORO1A, CS, CSAD, CYP2R1, DBI, DICER1, DLGAP2, DRAM1, DSN1, DYRK1B, EHD2, ENTREP3, ERG, EXT1, FBXO24, FOSL2, FRS2, FSHB, G6PC2, GYG2, HIGD1B, HNRNPA3, HRH3, HSP90B1,
HTR5A, IL16, IMPG1, IRS4, ITGA10, ITGA5, JAK3, KBTBD2, LOC100499177, LSM14A, MAP2K2, MEIS3P1, MSX1, MT1G, MTMR7, NBR1, NCR3, NQO2, NR0B1, NR0B2, NR3C1, OAT, OTOF, PBX1, PDE6G,
PHGDH, PKP3, PMEPA1, PRCP, PTMA, RER1, RHOV, RNF167, RPA1, SLC25A4, STK38, TCP10L3, TNFRSF11B, UBQLN2, USP29, ZNF287, ZNF586

Down-regulated or lower (129):
- ABHD5 (abhydrolase domain containing 5, lysophosphatidic acid acyltransferase)
- ABHD6 (abhydrolase domain containing 6, acylglycerol lipase)
- ACSBG1 (acyl-CoA synthetase bubblegum family member 1)
- ACTL7A (actin like 7A)
- ADAM3A (ADAM metallopeptidase domain 3A (pseudogene))
- AJAP1 (adherens junctions associated protein 1)
- AKT1 (AKT serine/threonine kinase 1)
- ALDH6A1 (aldehyde dehydrogenase 6 family member A1)
- ALDH7A1 (aldehyde dehydrogenase 7 family member A1)
- ALMS1 (ALMS1 centrosome and basal body associated protein)
- APAF1 (apoptotic peptidase activating factor 1)
- APMAP (adipocyte plasma membrane associated protein)
- ASB1 (ankyrin repeat and SOCS box containing 1)
- ASCC3 (activating signal cointegrator 1 complex subunit 3)
- ATP6V0A4 (ATPase H+ transporting V0 subunit a4)
- ATP6V1D (ATPase H+ transporting V1 subunit D)
- ATP9A (ATPase phospholipid transporting 9A)
- AZGP1 (alpha-2-glycoprotein 1, zinc-binding)
- B3GALT1 (beta-1,3-galactosyltransferase 1)
- BCLAF1 (BCL2 associated transcription factor 1)
- BID (BH3 interacting domain death agonist)
- BTG2 (BTG anti-proliferation factor 2)
- CACNA1I (calcium voltage-gated channel subunit alpha1 I)
- CADM4 (cell adhesion molecule 4)
- CALM3 (calmodulin 3)
- CAPN6 (calpain 6)
- CAPNS1 (calpain small subunit 1)
- CAPRIN1 (cell cycle associated protein 1)
- CASKIN2 (CASK interacting protein 2)
- CCDC33 (coiled-coil domain containing 33)
- CCL5 (C-C motif chemokine ligand 5)
- CCT8L2 (chaperonin containing TCP1 subunit 8 like 2)
- CCZ1 (CCZ1 vacuolar protein trafficking and biogenesis associated)
- CD164 (CD164 molecule)
- CD209 (CD209 molecule)
- CD7 (CD7 molecule)
- CDC14B (cell division cycle 14B)
- CDKN2D (cyclin dependent kinase inhibitor 2D)
- CEP135 (centrosomal protein 135)
- CEP85 (centrosomal protein 85)
- CHD3 (chromodomain helicase DNA binding protein 3)
- CHKB (choline kinase beta)
- CHL1 (cell adhesion molecule L1 like)
- CHN2 (chimerin 2)
- CHRNA4 (cholinergic receptor nicotinic alpha 4 subunit)
- CHRNG (cholinergic receptor nicotinic gamma subunit)
- CLEC5A (C-type lectin domain containing 5A)
- CLN3 (CLN3 lysosomal/endosomal transmembrane protein, battenin)
- CLSTN1 (calsyntenin 1)
- CLUL1 (clusterin like 1)
- COLQ (collagen like tail subunit of asymmetric acetylcholinesterase)
- COPB2 (coat protein complex I subunit beta 2)
- CPNE6 (copine 6)
- CRB1 (crumbs cell polarity complex component 1)
- CROCCP3 (CROCC pseudogene 3)
- CRYBB1 (crystallin beta B1)
- CRYGC (crystallin gamma C)
- CTAG2 (cancer/testis antigen 2)
- DAXX (death domain associated protein)
- DCK (deoxycytidine kinase)
- DDR2 (discoidin domain receptor tyrosine kinase 2)
- DDX27 (DEAD-box helicase 27)
- DEGS1 (delta 4-desaturase, sphingolipid 1)
- DENR (density regulated re-initiation and release factor)
- DHRS7B (dehydrogenase/reductase 7B)
- DHX38 (DEAH-box helicase 38)
- DHX9 (DExH-box helicase 9)
- DKC1 (dyskerin pseudouridine synthase 1)
- DOCK9 (dedicator of cytokinesis 9)
- DRD1 (dopamine receptor D1)
- DSP (desmoplakin)
- DUSP3 (dual specificity phosphatase 3)
- EFNA4 (ephrin A4)
- EHMT1 (euchromatic histone lysine methyltransferase 1)
- ELF4 (E74 like ETS transcription factor 4)
- EPRS1 (glutamyl-prolyl-tRNA synthetase 1)
- ETF1 (eukaryotic translation termination factor 1)
- EYA2 (EYA transcriptional coactivator and phosphatase 2)
- FAT2 (FAT atypical cadherin 2)
- FMO2 (flavin containing dimethylaniline monoxygenase 2)
- GAR1 (GAR1 ribonucleoprotein)
- GFRA3 (GDNF family receptor alpha 3)
- GP2 (glycoprotein 2)
- GUCY1A2 (guanylate cyclase 1 soluble subunit alpha 2)
- HES2 (hes family bHLH transcription factor 2)
- HLA-DRA (major histocompatibility complex, class II, DR alpha)
- IDH3A (isocitrate dehydrogenase (NAD(+)) 3 catalytic subunit alpha)
- IDH3G (isocitrate dehydrogenase (NAD(+)) 3 non-catalytic subunit gamma)
- IFNGR1 (interferon gamma receptor 1)
- IFT122 (intraflagellar transport 122)
- KCNQ3 (potassium voltage-gated channel subfamily Q member 3)
- LAMA3 (laminin subunit alpha 3)
- LINC00574 (long independently transcribed non-coding RNA 574)
- LRRC41 (leucine rich repeat containing 41)
- MSH6 (mutS homolog 6)
- MYL9 (myosin light chain 9)
- NALF2 (NALCN channel auxiliary factor 2)
- NFIB (nuclear factor I B)
- NRG1 (neuregulin 1)
- P2RY14 (purinergic receptor P2Y14)
- P2RY2 (purinergic receptor P2Y2)
- PGM1 (phosphoglucomutase 1)
- PIK3R3 (phosphoinositide-3-kinase regulatory subunit 3)
- PIN1 (peptidylprolyl cis/trans isomerase, NIMA-interacting 1)
- PMAIP1 (phorbol-12-myristate-13-acetate-induced protein 1)
- POP4 (POP4 ribonuclease P/MRP subunit)
- PRKACA (protein kinase cAMP-activated catalytic subunit alpha)
- PRKACB (protein kinase cAMP-activated catalytic subunit beta)
- PROS1 (protein S)
- PYGL (glycogen phosphorylase L)
- RAB27A (RAB27A, member RAS oncogene family)
- RAB4A (RAB4A, member RAS oncogene family)
- SHLD2 (shieldin complex subunit 2)
- SMYD3 (SET and MYND domain containing 3)
- ST6GALNAC2 (ST6 N-acetylgalactosaminide alpha-2,6-sialyltransferase 2)
- STAT5B (signal transducer and activator of transcription 5B)
- TEAD3 (TEA domain transcription factor 3)
- TMEM230 (transmembrane protein 230)
- TOR1A (torsin family 1 member A)
- TOX4 (TOX high mobility group box family member 4)
- TRIM2 (tripartite motif containing 2)
- USP14 (ubiquitin specific peptidase 14)
- ZNF783 (zinc finger protein 783)
- ZNF787 (zinc finger protein 787)
- ZNF79 (zinc finger protein 79)
- ZNF862 (zinc finger protein 862)
- ZNHIT2 (zinc finger HIT-type containing 2)
- ZNHIT3 (zinc finger HIT-type containing 3)
- ZNHIT6 (zinc finger HIT-type containing 6)
